Organism: Homo sapiens
Source: Enrichr library LINCS L1000 CRISPR KO Consensus Sigs
Set type: genes differentially expressed after knockdown, knockout, mutation or overexpression of the named gene
Resource: https://maayanlab.cloud/sigcom-lincs/#/Download

Up-regulated or higher (246):
ABCC4, AGPAT5, AHDC1, AKR7A2, AKR7A3, AMD1, ARG2, ATP5F1D, AURKA, AURKB, AUTS2, B4GAT1, BCAM, BCAT2, BCL7B, BIRC5, BMP4, CABIN1, CADPS2, CBS, CBX3, CBX5, CCDC92, CCKBR, CCNB2,
CCNF, CD320, CDC25B, CDC42BPB, CDC45, CDC7, CDCA3, CDCA8, CDKN1B, CDT1, CEBPA, CIT, CKB, CLGN, CNNM3, COL4A3, COMP, CRYM, CTBP2, CXCL14, DBF4, DCXR, DDAH1, DDX3Y, DEAF1,
DEFA5, DEFA6, DGKZ, DLGAP5, DNAAF5, DNMT3A, DPYSL2, DTYMK, DUOX2, E2F2, ECT2, EIF1AY, EIF3L, ELN, ESPL1, EXOSC4, FABP6, FAM13A, FANCG, FASN, FBXL14, FBXO5, FGFR3, FOXM1, FXYD2,
G3BP1, GALNT11, GINS1, GLB1L2, GLOD4, GTSE1, GUSB, HADH, HMG20B, HMGB1, HMGB2, HMGB3, HMGN3, HMGN4, HOXC10, HYOU1, ICMT, IGFBP1, IMPA2, INTS1, IPO9, IQCE, IRX5, ISYNA1, ITGA8,
KANK2, KDM5D, KIF11, KIF15, KIF20A, KPNA2, KRT20, L1TD1, LBR, LDOC1, LGR4, LIG1, LIN28A, LMNB1, LMNB2, LPCAT1, LSM5, MACROD1, MAD2L1, MAP7, MAZ, MBOAT7, MCM5, MCRS1, MCUB,
MRGBP, MSANTD2, MUC2, MYBL1, MYCN, NAA40, NCAPD3, NCAPG, NEIL3, NEK2, NKX2-1, NME4, NMU, NPY, NSD2, NTHL1, NTS, NUDT1, NUDT11, NUP107, NUSAP1, OGFOD3, OIP5, OLFM4, PAFAH1B3,
PAN2, PARPBP, PCCA, PCP4, PFAS, PFKM, PIMREG, PLCB3, PLK1, PNPLA6, POGLUT2, POLD1, POLD2, POLE, POLE2, POLR2L, PRKAR2B, PRKCB, PRODH, PRRC2A, PSPH, PTOV1, PTP4A2, PTPRD, RAC3,
RACGAP1, RAD51AP1, RANBP1, REG3A, RNF43, RNPS1, RPA3, RPS4Y1, RRAGA, RTN3, RXYLT1, SAC3D1, SAP30, SAXO6, SF3A2, SIRT3, SLC27A5, SLC2A4RG, SLC35E2B, SLC37A4, SLC3A1, SLC4A2, SLC6A8, SLC7A8, SNRNP40,
SPAG5, SPC25, SPINK2, SRC, SRSF3, SSBP2, SUOX, SUV39H1, TACC3, TAF5, TARDBP, TBC1D16, THAP11, THOC6, TIMELESS, TIMM22, TK1, TMA16, TMEM106C, TMEM109, TMEM38B, TMEM39B, TMT1A, TNK2, TOP2A,
TPSAB1, TPSB2, TRAPPC4, TRIM28, TRMT5, TROAP, TSEN34, TSPAN4, TTC38, TXNDC9, UBE2C, UNC119B, USP9Y, VEGFB, WASF1, WRAP53, YEATS4, YKT6, ZBTB18, ZDHHC4, ZNF580

Down-regulated or lower (244):
ABCA1, ABCA8, ABCG1, ABLIM1, ACTA2, ACTN1, ADAM10, ADAMTS1, ADAMTS5, ADM, AHNAK, AIM2, AKAP12, ALOX5AP, ANXA1, ARHGEF3, ARHGEF6, ARMCX3, ASAP1, ATF3, AZGP1, BIRC3, BTG2, C1QA, C1S,
C3, CA2, CADM1, CALML5, CAMK2N1, CANX, CAV1, CAV2, CCL20, CCN1, CCN2, CD14, CD53, CD55, CD59, CD93, CDKN1A, CEACAM1, CFB, CHI3L2, CLDN7, CLIC5, COL15A1, COL1A1, COL6A3,
CRK, CRYAB, CSTA, CTSH, CTTN, CXCL10, CXCL13, CXCL2, CXCL8, DAAM1, DCN, DEFB1, DEPP1, DHRS2, DNAJB2, DNAJB9, DSP, DUSP5, EFNA1, EGFL6, EGR1, EGR2, EGR3, EIF2S3, EIF5,
ELF1, EMP1, ENTPD1, F2RL1, F3, FABP4, FABP5, FABP7, FGF1, FHL2, FN1, FOXO1, FRMD4B, FXYD3, GABRP, GBP1, GBP2, GLRX, GPM6B, GPRC5A, GRAMD2B, HBEGF, HBP1, HECA, HERC6,
HERPUD1, HEY1, HLA-DQA1, HMOX1, HSP90AA1, HSPA1A, HSPA6, HSPB1, ID3, ID4, IFI16, IFI27, IFI44, IFI44L, IFI6, IFIH1, IFIT1, IFIT3, IL1RN, IL32, INHBA, INPP4B, ISG15, ISG20, ITGA6,
JUNB, KLF5, KLF6, KLF9, KLHL24, KLK10, KLK5, KRT14, KRT17, KRT23, KRT5, KRT6A, KRT6B, KRT7, KYNU, LAMB3, LAMC2, LAMP3, LCN2, LHFPL6, LMO2, LPAR6, LPL, LPXN, LTF,
LUM, LY75, LYPD3, LYST, MAFF, MAP1LC3B, MCL1, MMP7, MT2A, MX1, MX2, MXRA5, MYO1B, NAB1, NCF2, NFKBIA, NMD3, NRBF2, NRCAM, NT5E, OAS2, OAS3, OLFML2A, OPTN, P4HA2,
PALMD, PDZD2, PERP, PHF11, PIK3IP1, PLAU, PLAUR, PMAIP1, POLD4, PRNP, PSAP, PTK2, RAB11FIP1, RBMS1, REEP5, RELB, RFTN1, RGCC, RIOK3, RND3, RTP4, S100A10, S100A14, S100A2, S100A7,
S100A8, S100A9, S100P, SAMD9, SAT1, SCEL, SERPINA1, SERPINB2, SERPINB5, SERPINB9, SERTAD2, SLC2A10, SLC31A2, SLC6A14, SLPI, SNAI2, SP110, SPRR1B, STAT1, STX12, TACSTD2, TAGLN2, TCIM, TCN1, TEX10,
THBD, THBS2, TIPARP, TJP2, TM4SF1, TMEM45A, TNFAIP2, TNFAIP3, TNFRSF12A, TNFSF10, TRIM22, TRIM29, TSPAN31, TUBB2A, TUFT1, UBE2H, ZBED2, ZKSCAN1, ZMAT3

Set: GPC4
